Set: BRD-A22032524_AMLODIPINE BESYLATE_HA1E_24.0_h_10.0_um
Species: Homo sapiens
Database: Harmonizome dataset LINCS L1000 CMAP Signatures of Differentially Expressed Genes for Small Molecules
Set type: small molecule perturbation
Association: gene-small molecule associations by differential expression of gene following small molecule perturbation
Measurement: gene expression by L1000 assay

Increased expression (53):
- 1060P11.3
- ALDH1A2 (aldehyde dehydrogenase 1 family member A2)
- ALDOC (aldolase, fructose-bisphosphate C)
- ARHGEF6 (Rac/Cdc42 guanine nucleotide exchange factor 6)
- BST2 (bone marrow stromal cell antigen 2)
- C14orf132 (chromosome 14 open reading frame 132)
- CAMK2N1 (calcium/calmodulin dependent protein kinase II inhibitor 1)
- CD300A (CD300a molecule)
- CLGN (calmegin)
- CTSK (cathepsin K)
- DPYSL2 (dihydropyrimidinase like 2)
- DUSP4 (dual specificity phosphatase 4)
- EBP (EBP cholestenol delta-isomerase)
- ENO2 (enolase 2)
- FADS1 (fatty acid desaturase 1)
- FDFT1 (farnesyl-diphosphate farnesyltransferase 1)
- FTH1 (ferritin heavy chain 1)
- FYB1 (FYN binding protein 1)
- G0S2 (G0/G1 switch 2)
- GCH1 (GTP cyclohydrolase 1)
- GDF15 (growth differentiation factor 15)
- GNPDA1 (glucosamine-6-phosphate deaminase 1)
- GNS (glucosamine (N-acetyl)-6-sulfatase)
- GPNMB (glycoprotein nmb)
- GRN (granulin precursor)
- HERC6 (HECT and RLD domain containing E3 ubiquitin protein ligase family member 6)
- HMOX1 (heme oxygenase 1)
- HOXB6 (homeobox B6)
- HOXC6 (homeobox C6)
- HPGD (15-hydroxyprostaglandin dehydrogenase)
- IFI27 (interferon alpha inducible protein 27)
- IFI6 (interferon alpha inducible protein 6)
- IFIT1 (interferon induced protein with tetratricopeptide repeats 1)
- IRS2 (insulin receptor substrate 2)
- ISG15 (ISG15 ubiquitin like modifier)
- ITGB5 (integrin subunit beta 5)
- LGALS3BP (galectin 3 binding protein)
- MMP12 (matrix metallopeptidase 12)
- MMP9 (matrix metallopeptidase 9)
- PRKCA (protein kinase C alpha)
- PTPRK (protein tyrosine phosphatase receptor type K)
- RAB29 (RAB29, member RAS oncogene family)
- RRAGD (Ras related GTP binding D)
- SPON2 (spondin 2)
- SPP1 (secreted phosphoprotein 1)
- SPRY2 (sprouty RTK signaling antagonist 2)
- SQSTM1 (sequestosome 1)
- TMBIM6 (transmembrane BAX inhibitor motif containing 6)
- TRAPPC6A (trafficking protein particle complex subunit 6A)
- VAT1 (vesicle amine transport 1)
- VEGFA (vascular endothelial growth factor A)
- VGLL4 (vestigial like family member 4)
- VPS13C (vacuolar protein sorting 13 homolog C)

Decreased expression (27):
BZW2, CA1, CAV1, CCL2, CFLAR, CLIC3, EMP1, GPRC5A, H2AC6, H2BC12L, HBD, IGKC, IGL, IL1R1, LRRC17, MAOA, NFKBIA, P3H2, PON2, RGCC, S100A8, TGFBI, THBS1, TPM2, TSPAN13,
TTN, TXNDC9
